MAP3K5 knockdown 96h PC3
Homo sapiens, Enrichr library L1000 Kinase and GPCR Perturbations

Set type: genes differentially expressed after knockdown, knockout, mutation or overexpression of the named gene
Resource: https://clue.io/

Up-regulated or higher (300):
CHPF2, DDR1-DT, ETF1, LLGL1, RNF40, TPSG1, EPB41L1, GRIN1, ERCC2, STK38, CANT1, CNPPD1, FLCN, PPIEL, POLL, TACR1, PDCD11, MC1R, PPP2R5B, ADAMTS13, ESR1, FASTKD4, RNF6, TBC1D22B, NPY2R,
OR7E19P, LMBR1L, RBM12B-AS1, LOC100129648, USP19, HES2, HYDIN, ACTL6B, TRBV10-2, ST3GAL4, AMELY, FAM90A1, RPUSD2, MADCAM1, FASTK, SSTR3, PBX2, PIK3C2B, KIR2DL1, KCNA4, ABCC8, IER3, RPL9, ZNF783, BICRA,
BLCAP, CDH4, ANAPC2, RANBP10, MAPRE3, ADRB3, MUSK, IRF5, MON1B, FEV, GFRA2, CNNM2, CDKN1A, ADPRH, UPF2, GAPDH, BAHD1, LENEP, GTPBP1, CLTB, PHLDB1, CYP2U1, LOC100131825, H2AX, ZNF394,
CNGB3, SPACA1, REEP2, CNTN2, SNTB2, CARS1, KIR2DS5, CASZ1, CEP250, MAMLD1, PCDHB1, TEX28, ACHE, MMS19, RAB3GAP2, SMARCA2, NOLC1, RGSL1, SLC24A2, GJD2, SLC14A2, EGLN2, CCSER2, GATB, SCN1B,
FAM120C, ABCF2, MTOR, TNP2, NCR1, ZNF276, MYH14, KRT36, TIAM1, SYT2, PPP2R2D, FNDC4, OR7C1, LYPLA2P1, AOC2, KIR2DL5A, SECISBP2, GPATCH8, AMBN, PRMT2IP, SLC3A2, SLC6A2, KLHL20, ENTPD7, CNOT4,
HLA-F-AS1, WASF3, ZAP70, LOC400084, PVT1, RANGAP1, SLC5A2, GPER1, GMPPA, TNPO3, CCDC81, HRH3, DNM2, KATNB1, BTNL2, SIRT6, AARS1, DECR1, LINC00260, PCNX2, OR1F2P, DUSP7, ZFP37, MPIG6B, TRIP6,
CADM3, FZD8, TEX13B, TERF2IP, FBXO42, GABRA6, RAB6B, MDH2, KIR3DL3, CCHCR1, CPEB3, NOL7, TADA3, WBP2, TSPY1, LOC100287483, SCN5A, CDK19, CACNA1I, ATXN7L1, MEF2D, KCNG2, REST, POM121L2, NTRK3,
LOC220077, NOSIP, CLDN9, COQ8B, EPHA1, KIR3DX1, TBCD, GRTP1, CNOT1, MCF2L-AS1, TP53AIP1, ILKAP, PFKFB4, IL5RA, ACSBG1, RGS9, ERC2-IT1, HTR4, ADGRF1, PHF24, ONECUT2, PSMD12, UBAP2L, GPR85, PRDM16,
LY9, BPY2, CEBPZ, WNT6, SLC52A1, MRPL2, NMRK2, FBXL18, KLK15, CFAP45, PPARD, HLA-DOA, WDR25, SH3TC2, LARS1, YWHAQ, KIR2DL2, ZFP2, MAD2L1BP, CDK5R1, SLC12A4, RAB3A, GPR143, TES, EDEM1,
JMJD6, ZNF335, KCNS1, HDAC11, SLC41A3, SLC37A4, GABRB2, CBLB, POLG2, ANXA2P3, NCKIPSD, ZC3H7B, PTCD1, RAB40C, TUBB4A, RLBP1, COG5, LYPLA2, MAP1A, RAP2A, FFAR2, CYP2A7P1, KPNA6, FGF23, HTR1A,
GEMIN7, CPLX2, ZNF16, OTUD7B, DCXR, LOC730227, EFR3B, AURKC, TNIP2, KCNJ9, SHLD2, TBX1, PRM1, IL33R, PUM1, STXBP2, PRKN, CPNE6, MAPKAPK2, MYT1, MYCBP2, STYK1, SMG7, LARP1, GMEB1,
GNRH2, IFNA6, CASR, QPRT, GNG13, NCR2, PCYT1B, INSL6, TOMM70, MMP15, DKFZP434A062, EXTL1, UBE2D3, RSPH14, RAB3D, MTCH1, SLC38A7, SMAD9, KIFC1, ELP6, NUDT7, SLC37A1, INSIG1, HCRTR1, GRM8

Down-regulated or lower (300):
FAM66D, ADCY10, LPAL2, SCLY, AOC3, INVS, RPGRIP1L, HNRNPA3P1, INSRR, PDE6H, MDFI, TMEM267, EPO, PARP1, RFX3, HSPE1, PDLIM3, PIWIL1, SCRN3, RASGRF1, CYLC2, BCL2L2, ESR2, MUC8, GCM2,
ERLIN2, NR2F6, BRIP1, ELAC1, IFNA10, FSCN2, PAPOLG, ZNF80, AVP, PHTF1, SMIM7, CEMIP2, DHFR, GARNL3, DDX4, UBE2D2, TBX6, ALOXE3, SOCS7, IKBKB, TOR3A, FBXW10B, STK25, TNKS, PRO2012,
RBFA, EPM2A, GPR37, DHX16, OR7E24, TCF3, SOSTDC1, TEF, NASP, PEX13, H2BC13, ATAD2B, LOC647070, NCOA3, DR1, ZNF212, FETUB, USH2A, ALOX12, EEA1, CT62, ACYP2, RNF38, PHC3, WDR5B,
TNNI3K, PCDHB8, SMU1, MYNN, FLJ20712, CACNA1C, HS3ST3B1, LAMB4, RARB, EXTL3, DCAF13, RPLP0, FBXO22, SLC16A10, ZDHHC17, HAO2, COLEC10, GALR1, H4C1, PGK2, CCDC82, LTB4R, COL19A1, ADGRB3, LILRA3,
HLA-DRB4, METAP2, PCNA, LRRC14, USP49, PDC, TSC22D2, MZF1, MRPS16, IL12RB1, HAB1, GJA9, RGS12, TIAM2, H3C1, SMAD6, GPR20, IL9, PCDHGC3, RTEL1, GP5, RPA1, ZSCAN12, KREMEN2, TLL2,
CCL7, MYO7B, CHKA, IQCK, ANKMY1, KDM8, RAP1A, TECTA, PAN2, LINC00837, CCDC28B, FAM204A, COX11, GRIK2, COA1, SUZ12, GPX5, SOX30, DNM1, IQCB1, GPR135, ITFG2, ADAM3A, H2AC16, NDUFAF5,
COL16A1, H4C6, IL12A, CATSPERG, XRCC6, GABPB1-IT1, MLNR, ZNF223, MRPL19, IL15, RBM26, PCDH11X, LOC100127886, BLZF1, RAE1, ATN1, EXOSC1, MON2, PRPH2, GPATCH4, POLR2I, NADK, HRH4, RAD51D, ERC1,
SPRED2, BUB1, TAS2R16, SLC11A1, MRPL34, SPTLC1, LPA, RXYLT1, EPS15L1, GSTCD, ATP5ME, CCNT2, SMC4, ZC3H14, MTFR1, URB1, MARCKSL1, TIMM9, BMP8A, TIMELESS, ATG3, RPL30, KSR1, FER1L4, TOR1AIP1,
PCNX4, SAA3P, OCEL1, ATP6V0A2, DNM1L, TBR1, PAXBP1, F11, KRT3, IGFLR1, RIF1, XYLB, ARMCX4, PRR14L, MAGEB3, GOLGA2P5, FLJ11710, CTAGE9, EPB42, C1orf159, ZCCHC4, PRO2964, FGL1, RAB4A, MTERF4,
H4C13, HRH1, PRPS1L1, MSH6, GABARAPL3, SLC16A5, FCAR, ATAD5, SOS2, TLL1, CCDC88A, TAF4, H2AC15, GML, RAB28, KNL1, PPARG, KAT6A, RPS14, PMCHL1, BRDT, UBE3A, BAD, TPM1, TMPO,
DPYS, WASL, RRH, WDR33, MLLT10, N4BP2L1, RPS3A, EIF4G2, SEC14L1, KIF15, ZNF493, DCAF17, PCDHB17P, FUBP1, SIPA1L3, CACYBP, ZFP30, LOC100506935, EWSR1, BRWD1, CHAC1, PITPNM3, SENP7, SAXO6, PBOV1,
FABP2, SERPINH1, ADRB1, COQ10B, KERA, NEUROD4, FAM182B, MDM4, DIAPH3, GRIA3, PRIM2, JAG1, AGRP, RPL7, KIF24, NF1, H2BC11, BDKRB2, GRIK1, TIA1, SPATA31F2P, PKDREJ, PCDHGB6, NUP188, CLEC4E
